CPC013 HT29 6H-s1362-10.0
Homo sapiens, Enrichr library LINCS L1000 Chem Pert

Set type: genes differentially expressed after treatment with a drug or compound
Resource: https://clue.io/

Up-regulated or higher (88):
- ACSBG1 (acyl-CoA synthetase bubblegum family member 1)
- ADCYAP1 (adenylate cyclase activating polypeptide 1)
- AHNAK (AHNAK nucleoprotein)
- AHR (aryl hydrocarbon receptor)
- AKR1B1 (aldo-keto reductase family 1 member B)
- ANKRA2 (ankyrin repeat family A member 2)
- AP1M2 (adaptor related protein complex 1 subunit mu 2)
- APOE (apolipoprotein E)
- ARHGEF15 (Rho guanine nucleotide exchange factor 15)
- ARHGEF3 (Rho guanine nucleotide exchange factor 3)
- ARIH2 (ariadne RBR E3 ubiquitin protein ligase 2)
- ASIC2 (acid sensing ion channel subunit 2)
- ASMTL (acetylserotonin O-methyltransferase like)
- ASXL2 (ASXL transcriptional regulator 2)
- ATG9A (autophagy related 9A)
- ATXN2L (ataxin 2 like)
- AZGP1P1 (AZGP1 pseudogene 1)
- BAHCC1 (BAH domain and coiled-coil containing 1)
- BATF (basic leucine zipper ATF-like transcription factor)
- BLTP1 (bridge-like lipid transfer protein family member 1)
- BOP1 (BOP1 ribosomal biogenesis factor)
- BRF2 (BRF2 general transcription factor IIIB subunit)
- CACNG4 (calcium voltage-gated channel auxiliary subunit gamma 4)
- CACNG5 (calcium voltage-gated channel auxiliary subunit gamma 5)
- CAPZA2 (capping actin protein of muscle Z-line subunit alpha 2)
- CCL19 (C-C motif chemokine ligand 19)
- CCL5 (C-C motif chemokine ligand 5)
- CCR9 (C-C motif chemokine receptor 9)
- CD86 (CD86 molecule)
- CDC40 (cell division cycle 40)
- CENPS (centromere protein S)
- CETN2 (centrin 2)
- CHD8 (chromodomain helicase DNA binding protein 8)
- CHST3 (carbohydrate sulfotransferase 3)
- CLN8 (CLN8 transmembrane ER and ERGIC protein)
- CMKLR1 (chemerin chemokine-like receptor 1)
- CREB1 (cAMP responsive element binding protein 1)
- CREB3L1 (cAMP responsive element binding protein 3 like 1)
- CROCC (ciliary rootlet coiled-coil, rootletin)
- CYP4A11 (cytochrome P450 family 4 subfamily A member 11)
- DKK3 (dickkopf Wnt signaling pathway inhibitor 3)
- DNAI2 (dynein axonemal intermediate chain 2)
- DNASE1L1 (deoxyribonuclease 1 like 1)
- DSG2 (desmoglein 2)
- EBAG9 (estrogen receptor binding site associated antigen 9)
- EHMT1 (euchromatic histone lysine methyltransferase 1)
- EPHA3 (EPH receptor A3)
- FAM149B1 (family with sequence similarity 149 member B1)
- FBXO38 (F-box protein 38)
- FDFT1 (farnesyl-diphosphate farnesyltransferase 1)
- FGF5 (fibroblast growth factor 5)
- FRMPD1 (FERM and PDZ domain containing 1)
- GAS2 (growth arrest specific 2)
- GNAS (GNAS complex locus)
- GPX2 (glutathione peroxidase 2)
- GRAMD1B (GRAM domain containing 1B)
- GRN (granulin precursor)
- HEMK1 (HemK methyltransferase 1, mitochondrial release factors N(5)-glutamine)
- HLF (HLF transcription factor, PAR bZIP family member)
- HNRNPAB (heterogeneous nuclear ribonucleoprotein A/B)
- HOMER2 (homer scaffold protein 2)
- HOXA11 (homeobox A11)
- HSPG2 (heparan sulfate proteoglycan 2)
- HTR5A (5-hydroxytryptamine receptor 5A)
- IKBKB (inhibitor of nuclear factor kappa B kinase subunit beta)
- JPT2 (Jupiter microtubule associated homolog 2)
- KCTD5 (potassium channel tetramerization domain containing 5)
- NAXD (NAD(P)HX dehydratase)
- NFATC3 (nuclear factor of activated T cells 3)
- NUDT21 (nudix hydrolase 21)
- P4HTM (prolyl 4-hydroxylase, transmembrane)
- PIGB (phosphatidylinositol glycan anchor biosynthesis class B)
- PLEKHH3 (pleckstrin homology, MyTH4 and FERM domain containing H3)
- POP4 (POP4 ribonuclease P/MRP subunit)
- PPIL2 (peptidylprolyl isomerase like 2)
- PUDP (pseudouridine 5'-phosphatase)
- RAC2 (Rac family small GTPase 2)
- RBMX (RNA binding motif protein X-linked)
- RFC5 (replication factor C subunit 5)
- SH3BP5 (SH3 domain binding protein 5)
- SORBS3 (sorbin and SH3 domain containing 3)
- SPDL1 (spindle apparatus coiled-coil protein 1)
- SZRD1 (SUZ RNA binding domain containing 1)
- TCERG1 (transcription elongation regulator 1)
- TMCC1 (transmembrane and coiled-coil domain family 1)
- TSPAN3 (tetraspanin 3)
- UBE2J1 (ubiquitin conjugating enzyme E2 J1)
- VAV3 (vav guanine nucleotide exchange factor 3)

Down-regulated or lower (19):
ACTL7A, AGRN, AGXT, APRT, ASAH1, ATXN1, BMP15, CCNC, CLCNKB, COPB2, DR1, GFPT1, KAZN, LIN7A, NOS3, PPFIBP2, PPIA, TP53BP1, TRIM13
